# Neurod1 Reprograms Landscapes Induce GSE65072 1

Organism: Mus musculus
Source: Enrichr library RNAseq Automatic GEO Signatures Mouse
Set type: genes differentially expressed between conditions of a GEO RNA-seq study

Up-regulated or higher (250):
Tnfrsf10b, Fzd7, Mfap3l, Gcnt2, Bspry, Tcl1, Mdm4, Tm7sf3, Tet1, Fabp3, Frrs1, Dock6, Dpp7, Triml2, Nodal, Piezo1, Spint2, Sned1, Cobl, Slc28a1, Gjb3, Myof, Ephx1, Mreg, Slc35f2,
Slc7a5, Kit, Itgb5, Chmp4c, Kcnk5, Sfn, Itga3, Epha2, Steap2, Lrrc31, Slc44a1, Patj, Dennd2c, Napsa, Lamc2, Clca4a, Sema4d, Prrg4, Zfp488, Pltp, Btbd19, Triml1, Slc45a4, B3gnt7, B4galt6,
Slc25a40, Cripto, Atp11b, Hsd17b14, Dmtn, Pcsk6, Kank2, Lima1, Rnf128, Pmel, Esrp1, Hook2, Ldhb, Ptgfrn, Epcam, Ezr, Zfp42, Kbtbd11, Galnt6, Dsg2, Akap1, Cd59b, Tfcp2l1, Fut9, Vsig10,
Nlrp12, Hexa, Fgf4, Ankle2, Ggta1, Ap1s3, Iqgap3, Nid2, Abcc4, Hpn, Cep170b, Cldn7, Itga5, AU018091, Pecam1, Nphs1, Mme, B4galnt3, Llgl2, Col18a1, Niban1, Slc7a1, Slc7a3, Inpp5d, Trim6, Lefty1,
Epha1, Reg2, Mybl2, Atl2, Dusp9, Ap1m2, Deptor, Pml, Als2cl, Nanog, St14, Zdhhc18, Gm13169, Esco2, Slc16a1, Dsp, Lmtk2, Abcb1b, Fxyd6, Ppl, Sorl1, Slc27a2, Flnb, Bcam, Ano9,
Krt18, Esyt3, Slc20a1, Prss8, Plec, Ftl2-ps, Svil, Cpt1a, Crb3, Cdk6, Erbb3, Tmem72, Hsp90b1, Grn, Manba, Slc2a3, Mapkapk3, Apoe, Cxcl16, Galnt3, Sack1h, Hck, CAAA01093181.2, Cldn4, Slc17a9,
Atp1b1, Egfr, Atp10a, Folr1, Ifi30, L1td1, Aqp3, Ephb3, Ttc39b, Hsd17b11, Slc4a11, Slc1a5, Fgf17, Usp28, Ahnak2, Clu, Cdh3, Mov10, Slc19a2, Tfap2c, Parvb, Pmm1, Trh, Bhlhe40, Plaur,
AU015836, Plekhf2, Sdc4, Slc29a1, Emb, Gpa33, Nrp2, Slc3a2, Fbxo34, Tex2, Lad1, Gli1, Scpep1, Tnfrsf12a, Slc12a4, Anln, Kank3, Dppa5a, Phlda2, Fam3c, Zscan4f, A4galt, Akap19, Map7, Slc7a7,
Ctsd, Cd9, Nr5a2, Nectin2, Dok2, Spp1, Sema4b, Slc1a3, Cgn, Cmtm6, Kirrel2, Kcnq3, Cdcp1, Abcb1a, Mpzl2, Pald1, Perp, Anxa11, Itpr3, Hmces, S100a6, Hmmr, Syngr1, Abcc1, Cldn6,
Resf1, Cds1, Fzd5, Cars1, Ocln, Liph, Diaph1, Ccdc7b, Hspb1, Patl2, Cdh1, Ahnak, Wfdc2, Tdgf1-ps1, Ly75, Nhsl3, Myadm, Aass, F11r, Gaa, Ifitm3, Tdrd12, Kcnk1, Esrrb

Down-regulated or lower (250):
Igfbp4, Plxna2, Dpysl3, Clip3, Insm1, Dchs1, Smpd3, Stxbp1, Tgm2, Gap43, Pou3f2, Meis2, Cep170, Neurod1, Wdfy3, Ankrd50, Zfp362, Ina, Limch1, Ccnd1, Draxin, Btg2, Nr6a1, Mex3b, Crmp1,
Tubb3, Skida1, Frrs1l, Map2, Gbx2, Mical2, Serping1, Zbtb18, Ndnf, Bcr, Nhlh1, Chst15, Plekha6, Zfp423, Hprt1, Thbs3, Tet3, Gfra2, Lrp12, Ark2c, Cdh10, Ecscr, Ppp1r14a, Fbn2, Scube1,
Srrm4, Phf21b, Usp3, Id2, Celsr3, Pik3r3, Dll3, Tuba1a, Mest, Apbb1, Sema6d, Ttc28, Rragd, Peg10, Sema4c, Mtcl2, Prph, St8sia2, Wnt5a, Septin6, Btbd17, Dpysl4, Mdga1, Npr2, Nrcam,
Ppp1r17, Zeb1, Chrnb2, Afap1, Meis1, Reln, Rassf4, Ptn, Hes6, Myo1b, Onecut2, Gfra1, Pea15a, Rnd3, Plcb1, Kif5a, Baz2b, Tox3, Ncam1, Peg12, Cadm3, Scn8a, Glra1, Trio, Olig2,
Pbx1, Mapkapk2, Col4a2, Pknox2, Igdcc3, Neurod4, Pard3, Nuak1, Mycl, Lrrn1, Slc1a2, Dusp4, Gpc2, Zmiz1, Pik3r1, Tcf4, Tnc, Rhobtb3, Mfap4, Trp53i11, Fyn, Prmt8, Aff3, Onecut1, Crabp1,
Fabp7, Septin3, Slc22a23, Sh3bgrl, Coro2b, Kif21a, Id1, Zc3h12c, Pcbp4, Rfx3, Greb1l, Spsb4, Vezf1, Chd7, Prickle1, Map1b, Rgs16, Cdh2, Pik3c2b, Itm2a, Scg3, Setbp1, Gnao1, Cblb, Rcor2,
Sez6, Vim, Ago1, Mtcl3, Epb41, Syne2, Srgap3, Pcdh8, Id4, Tagln3, Rnf122, Pmp22, Efnb1, Phyhipl, Nrep, Cemip2, Sall2, Mxd4, Trp53bp1, Peg3, Pja1, Nova2, Sh3kbp1, Cyp1b1, Dll1,
Fez1, Lzts1, Celf3, Pex5l, Dll4, Fignl2, Rtn1, Zeb2, Celsr2, Frmd4a, Marcks, Mfng, Psd3, St8sia3, Megf10, Irx3, Ndrg4, Cplx2, Ptpn13, Tmsb4x, Cdc42ep4, Dpysl2, Gpsm1, Ankrd6, Abcd2, Fam110a,
Lhx2, Pcdhb22, Fscn1, Pclo, Igdcc4, Brsk2, Syp, Mybl1, Nuak2, Nxn, Kalrn, Xkr7, Chn1, Hsd11b2, Cbx2, Fat4, Cracd, Zfp41, Cited2, Ttn, Phc2, Cdkn1c, Prtg, Smad5, Slit1,
Kcnh1, Ebf2, Sox11, Heg1, Sp8, Alcam, Tcf12, Sh3pxd2b, Cotl1, Plcd1, Eml1, Eif4e3, Hmgb3, Tmem132c, Lef1, Pcdh18, Pcdhgc3, Igfbp5, Adamtsl1, Stmn3, Qsox1, Rhbdl3, Zfp618, Armh4

Study: GSE65072
